Organism: Mus musculus
Source: Enrichr library RNAseq Automatic GEO Signatures Mouse
Set type: genes differentially expressed between conditions of a GEO RNA-seq study

Up-regulated or higher (250):
Itgam, Sh2d3c, Lats2, Gpc1, Ncf2-rs, Flot1, Igf2r, Tmem154, Pi16, Csf2ra, Slco4c1, Adipor1, Itgb2, Plek, Apol8, Apobr, Lrrk2, Cybb, F5, Mybpc3, Abca13, Ceacam1, Fbxo10, Ces2g, Cd82,
Cpeb2, Gm15280, Sphk1, Sqor, Vcl, Pstpip2, Rflnb, Mxd1, Ncf1, Fgd3, Abca7, Tbc1d8, Cd177, 6430548M08Rik, Gpsm3, Tmsb4x, Anxa1, C5ar1, Fam222b, Ccnl1, Pik3cb, Pglyrp1, Mxi1, Cnn2, Pnpla7,
Tyrobp, Usp32, Klf10, Map3k9, Gadd45a, Adpgk, Junb, Ier2, Tnfaip3, Orm1, Marchf1, Lrmda, Tcp11l2, Unc13d, Cd55, Ncf4, Ca1, Mapk13, Siglece, Cfap43, Aldh2, Stk17b, Epx, Adam8, Rps28,
Il18rap, Dennd4a, S100a11, Olfm4, Per2, Gca, Fcer1g, Fosl2, Wipi1, Pnrc1, Slc71a2, Hck, Cebpd, Gmip, Slc27a4, Nfil3, Arrb2, Flna, Nr4a2, Fosl1, Mlst8, Mcemp1, Synj1, Phka2, Cpne3,
Rhd, Spire1, Gramd1b, Hip1r, En2, Sned1, Ccnb1ip1, Slc6a12, Dgat1, Has2, Chi3l1, Klf11, Trem1, Zfp36, Mgst1, Csrnp1, Gsr, Atp8a2, Cyba, Riok3, Cd33, Zfp516, Add3, Nhsl2, Tiparp,
Sik1, Selenbp1, Prdx5, Kdm6b, Slc25a24, Slc2a3, Prg2, 6030468B19Rik, S100a8, Slc22a15, Lilrb4b, Gtf2ird2, Cebpe, Septin5, Dgat2, Serpinb1a, Atp10d, Dock5, Acsl1, Serpinb10, Gsn, Abcc5, Rap1gap2, Gla, Sorl1,
Vsir, Rasgrp4, Svil, Osm, Zfhx3, Gm3375, Gm20431, Pde1b, Alox5, Gm6185, 4930438A08Rik, Tfrc, Nlrp3, Btg1, Eif5, Dach1, Ltf, Bmx, Cd44, Thbs1, Clec4e, Optn, Arhgap9, Trp53inp2, Pilra,
Rnf19a, Cxcl2, Degs1, Ntng2, Ets2, Glrx, Trpm2, Pnkp, Syne1, Pfkfb4, Ifrd1, Lcn2, Dok3, Fgr, Actn1, Itgb2l, Tesk2, Kdm7a, Fpr2, Coxfa4l3, Dapk2, Cd300lf, Inpp5j, Tet2, Spta1,
Inpp4a, Ier3, Sp140, Ngp, Pram1, Fry, Trib1, Atf3, AB124611, RP24-560O24.2, Clec4a2, Nfkbiz, Fosb, Pygl, Pdia2, Sh3bp5, S100a9, Rlf, Nr4a1, Numb, Rogdi, Slc35d2, Dennd1c, Kif21b, Plekhg1,
Acvrl1, Dmxl2, Ly75, Gk5, Ckap4, Card10, Fnip1, Nfkbia, Plaur, Trem3, Camp, Mtm1, Vasp, Osgin1, Mylk3, Rest, Smim5, Hcar2, Tmem63a, Ltb4r1, Wfdc21, Adrb2, Arfgef1, Kncn, Egr1

Down-regulated or lower (250):
Abhd4, Abhd8, Abi3, Ablim1, Acot7, Adar, Adgrg1, Adgrl4, Aff3, AI854703, Angpt1, Arhgap31, Armcx2, Armcx3, As3mt, Ass1, Asxl1, Atm, Atp6-ps, Atp8b2, B4galt4, BC147527, Bcl2, Bmal1, Bst2,
Cacna1e, Calr, Cbx1, Cbx2, Cbx6, Ccnd2, Cd27, Cd34, Cd48, Cd93, Cdk6, Chordc1, Clec2d, Creld2, Cstb, Cyb5b, Dhx58, Dmkn, Dpp4, Dtx3l, Dynll2, Egfl7, Hlf, Epsti1, Ergic1,
Eya2, Fkbp1a, FUT10, Gaa, Gbp2, Gbp2b, Gbp3, Gbp5, Gbp6, Gbp7, Gcat, Gcsh, Gltp, GM11518, Gm12185, Gm12250, Gm13378, Gm16464, Gm9245, Gpr171, Gvin-ps4, Gvin1, Gvin2, H2-T24, Helz2,
Herc6, Hnf4a, Homer3, Hoxa9, Hsd17b4, Hsh2d, Hsp90b1, Hspa5, Hyou1, Ide, Idh2, Ifi203, Ifi27, Ifi27l2a, Ifi35, Ifi44, Ifi47, Ifih1, Ifit1, Ifitm3, Ighg2b, Ighv8-7, Igtp, Iigp1, Il2rg,
Irf7, Irf9, Irgm1, Irgm2, Isg15, Kcng1, Kctd17, Kif3c, Lck, Lgals3bp, Limk1, Ltbp3, Luzp1, Ly6a, Ly6e, Ly86, Lzts2, Macroh2a1, Maged1, Mecom, Men1, Mfng, Mlec, Mov10, Ms4a2,
Mtap, Muc13, Mvb12a, Mx2, Mycn, Nampt, Ncbp2, Ncs1, Nlgn2, Nlrc3, Nt5c3b, Oas1a, Oas1b, Oas1g, Oas2, Oas3, Oasl1, Oasl2, Oxct1, Paip2b, Panx1, Parp11, Parp12, Parp14, Parp9,
Pcgf2, Pdia3, Pdia4, Pdia6, Pglyrp2, Phgdh, Pkig, Plxnb2, Pnp, Poglut1, Ppa1, Ppia, Ppid, Ppp1r26, Ppp1r3e, Praf2, Prdx1, Prss34, Psmb10, Psmb5, Psmb8, Psme1, Ptges3-ps, Ptma, Ptpn4,
Ptprcap, Ptprs, Pygb, Qser1, Rag2, Rasa4, Rgs8, Rigi, Ripk3, Rnase12, Rnf114, Rnf213, Rpl39-ps1, Rpn1, Rtp4, Rtraf, S100a10, S100pbp, S1pr3, Scn4b, Sdf2l1, Sema3d, Septin11, Serpina3g, Sesn3,
Sgcb, Shfl, Shisa5, Slc27a1, Slc39a10, Slc39a14, Slfn5, Slfn8, Smad5, Snn, Sox4, Srd5a1, Srprb, St8sia4, Stat1, Stfa1, Sting1, Tapbp, Tasor2, Tdrkh, Tgtp2, Tifab, Tmem176b, Tmem229b, Tmem97,
Tnfsf10, Tor3a, Tpm4, Trafd1, Trim12c, Trim21, Trim25, Trim30a, Trim30d, Trim34a, Tspan6, Uba7, Ube2o, Usp18, Vat1, Xaf1, Zbp1, Zbtb18, Zfp280b, Zfp664, Zfp704, Zfp706, Zfp760, Zfp764, Zscan26

Gene set: Asxl1 Interacts Cohesin Chromatid GSE83961 1
Study: GSE83961
